Set: iocetamic acid-4600
Species: Homo sapiens
Database: Harmonizome dataset CMAP Signatures of Differentially Expressed Genes for Small Molecules
Set type: small molecule perturbation
Association: gene-small molecule associations by differential expression of gene following small molecule perturbation
Measurement: gene expression by microarray

Increased expression (100):
ADAM2, ADRA1D, AKAP8L, ARHGEF2, B4GALT1, BBS9, BCAS1, C2CD2L, CASP8, CBLIF, CCP110, CDH1, CDK20, CFAP410, CLCN4, CLEC11A, CNOT9, COBLL1, CREM, CTIF, CYP1A1, DCSTAMP, DDX3X, DEPP1, DLC1,
DMP1, DMPK, DUSP1, EYA3, GABRA2, GK, GNA13, GPSM3, H2AC15, HEMK1, HIF3A, IL6, ING4, JHY, KCNAB1, KLHL22, KLK7, KRIT1, KRT9, LARGE1, MAP7, MAP7D3, MARK2, MET, MTA2,
MTMR1, MYOZ3, NCOA2, NEK9, NF1, NFRKB, NOTCH2, OLFML2B, OR2B6, PALM, PBX2, PDCD4, PDE4DIP, PGP, PI4K2A, PIP5K1A, PITX1, PLEK, POFUT1, PPIL2, PRKCE, RAB28, RAB3IL1, REEP1, RIMBP2,
RNF6, RORA, RUNX1, SCD, SEC14L4, SEC23A, SLC17A7, SLCO1B1, SOS2, SPPL2B, SRSF5, STAT2, STS, TAF1C, TGFA, TNS1, TOR1AIP1, TRMT44, TYMS, UCP3, UGT2B15, VPS53, YIF1B, ZFX, ZKSCAN8

Decreased expression (95):
SAMD9 ACADSB VN1R1 TNK1 FUT1 LINS1 MX1 INPPL1 PITPNM1 H1-3 MDFI CTC1 LRRC61 POMT2 ACE CES3 SH2D2A PRRG2 RNF39 TUBA3C IRF1 CPNE7 MAP3K20 TSKU CNTNAP1
P2RX5 VGF RNF126P1 SLC5A2 ERMAP SYNGR3 CLSTN3 CLCN6 LAMC3 OVGP1 NME5 UAP1L1 IL7 PDE12 CNNM4 RPP25 CTSF SAYSD1 PAK3 GUCY1B2 MXD3 EN1 MMRN2 TMEM212 ALPK1
PRF1 CPEB1 PLAC8 FCGR2A SPTLC3 KLF13 TUBB2B ZNF334 ZNF528 ZNF446 ZNF778 PLEKHB1 APOLD1 MAGEA6 C14orf93 BTF3P12 ZCWPW1 MTERF4 PACS1 ERN2 HSPA1L ACSL5 PRELID3A BEX1 ITPKA
LMNB1 MUC3B CIRSR CISH CAPN15 RPGRIP1L HROB CSF1R CPZ SERPINB2 ARHGEF17 ADGRB2 DRC4 ARID3B HOXC8 AOC2 FBXO46 ARL14 DAGLA TRAPPC14
